# imatinib homo sapiens gpl96 gds3049 chdir

Organism: Homo sapiens
Source: Enrichr library Drug Perturbations from GEO 2014
Set type: genes differentially expressed after treatment with a drug or compound
Resource: http://www.ncbi.nlm.nih.gov/geo/

Up-regulated or higher (2351):
207478_AT, 214964_AT, 216532_X_AT, 216562_AT, 216565_X_AT, 216583_X_AT, 216822_X_AT, 217000_AT, 217166_AT, 217290_AT, 217322_X_AT, 217708_X_AT, 220494_S_AT, 221955_AT, 221963_X_AT, AA243143, AA724134, AAGAB, AAK1, AAMP, AARS1, AARSD1, AASDHPPT, AATF, ABCD3,
ABCE1, ABCF1, ABCF2, ACACA, ACAT2, ACBD3, ACD, ACHE, ACLY, ACOT7, ACSL3, ACSL4, ACSM3, ACTA2, ACTB, ACTBP9, ACTG1, ACTL6A, ACTN4, ACTR1A, ACTR2, ACTR6, ACVR1B, ADAM10, ADAM17,
ADAM9, ADAMTS3, ADAMTS9, ADD3, ADGRE2, ADGRE5, ADIPOR2, ADO, ADPGK, ADRM1, ADSS2, AEN, AF052160, AF072164, AF130102, AFG2B, AGGF1, AGK, AHCTF1, AHCY, AHCYL1, AHI1, AHSA1, AI742901, AICDA,
AIFM1, AIMP1, AIMP2, AK021495, AK022006, AK023816, AK025323, AK025759, AK026947, AK2, AK4, AKAP11, AKAP12, AKIRIN1, AKR1C1, AKTIP, AL037534, AL049390, AL080190, AL117451, ALDH1A2, ALDH1B1, ALDH9A1, ALDOA, ALDOC,
ALG3, ALG5, ALG8, AMD1, AMFR, AMIGO2, AMPD2, ANAPC1, ANGPT1, ANK3, ANKHD1, ANKRD11, ANKRD55, ANP32E, ANTKMT, ANXA1, ANXA3, ANXA7, AP1G1, AP3M2, APEH, API5, APIP, APOBEC3B, APOO,
APPBP2, APRT, ARAP3, ARF3, ARF6, ARG2, ARHGAP10, ARHGAP11A, ARHGAP22, ARHGAP25, ARHGAP6, ARHGDIA, ARHGDIB, ARID5B, ARIH2, ARL15, ARL3, ARL4A, ARL6IP1, ARMC8, ARMCX5, ARPC1B, ARPC2, ARPC4, ARPC5,
ARPC5L, ARPP19, ASB13, ASCC1, ASL, ASNS, ASPH, ASPM, ATF2, ATF3, ATG101, ATG5, ATIC, ATN1, ATP10D, ATP13A1, ATP2A2, ATP2A3, ATP2B1, ATP5MC1, ATP5MC3, ATP5ME, ATP5PF, ATP6V0A2, ATP6V0B,
ATR, ATXN1, AU147698, AU147889, AUH, AUNIP, AURKA, AURKB, AV704232, AVEN, AW503390, AW973253, B3GNT2, B4GALT1, B4GALT7, B9D1, BAG1, BAMBI, BARD1, BAZ2A, BBOF1, BCAP31, BCAS2, BCAT1, BCCIP,
BCKDK, BCL10, BCL2, BCL2L1, BCL6, BCLAF1, BDH2, BEGAIN, BET1, BEX4, BF112006, BG025063, BHLHE40, BICD2, BID, BIN3-IT1, BIRC5, BIRC7, BLM, BLMH, BLTP2, BLTP3B, BMP2K, BMS1, BNIP1,
BNIP2, BOLA2B, BOP1, BORA, BPNT2, BRD2, BRINP2, BRIX1, BST2, BTBD1, BTG3, BTN2A1, BTN2A2, BUB1, BUB1B, BUB3, BUD23, BYSL, BZW1, BZW2, C11orf24, C1QBP, C21orf91, C2CD2L, C3AR1,
C6orf120, C8orf33, C9orf78, CAAP1, CAB39, CAB39L, CACNB4, CACTIN, CACYBP, CAD, CALB1, CALM1, CALM2, CALM3, CALR, CALU, CAMK2N1, CAMSAP2, CAP1, CAPG, CAPZA1, CARM1, CARS1, CASK, CASP10,
CASP2, CASP9, CASS4, CAVIN1, CAVIN2, CBFB, CBR1, CBS, CBX3, CBX4, CBX5, CCDC47, CCDC59, CCDC85B, CCDC86, CCDC91, CCKBR, CCL24, CCNA2, CCNB1, CCNB1IP1, CCNB2, CCND1, CCND2, CCNF,
CCNG2, CCNH, CCNT2, CCPG1, CCSER2, CCT3, CCT4, CCT5, CCT6A, CCT7, CCT8, CD163, CD1E, CD24, CD320, CD33, CD3D, CD47, CD52, CD53, CD55, CD69, CDC123, CDC14A, CDC20,
CDC25B, CDC25C, CDC37L1, CDC42BPA, CDC42BPB, CDC42EP4, CDC45, CDC6, CDCA3, CDCA8, CDCP1, CDK1, CDK2AP1, CDK5RAP1, CDKN3, CDR2, CDR2L, CDV3, CEBPB, CEBPD, CEBPG, CEBPZ, CELF2, CENPA, CENPE,
CENPF, CENPI, CENPS, CEP15, CEP170B, CEP43, CEP55, CEP70, CEP72, CEP76, CEP83, CEP85, CERK, CERS6, CETN3, CFAP20, CFAP298, CFH, CFHR1, CFL1, CFLAR, CHAC1, CHCHD2, CHD1, CHD4,
CHD7, CHI3L1, CHML, CHMP2B, CHORDC1, CHRNA5, CHUK, CIAO1, CIAO2B, CIAPIN1, CIB1, CISD1, CISH, CKB, CKLF, CKS1B, CKS2, CLASP2, CLDND1, CLEC11A, CLEC2B, CLIC1, CLINT1, CLNS1A, CLPB,
CLPP, CLUH, CMC2, CMTM6, CNBP, CNDP2, CNIH1, CNIH4, CNN2, CNOT7, CNTRL, COA1, COA3, COA4, COASY, COCH, COG8, COL15A1, COL1A2, COL2A1, COL4A6, COMT, COPS2, COPS3, COPS8,
CORO1A, COTL1, CPAP, CPB1, CPD, CPNE3, CREBZF, CRELD2, CREM, CRLF3, CRY1, CRYBB2P1, CRYZ, CSE1L, CSNK1E, CSNK1G2, CSNK2A1, CSRNP2, CSRP2, CTCFL, CTH, CTNNA1, CTNNB1, CTNNBL1, CTPS1,
CTSC, CTSH, CUL1, CUL3, CUTC, CXCL2, CXCL3, CXCL8, CYB561, CYB5B, CYB5R4, CYCS, CYP26A1, CYP26B1, CYP27B1, CYP51A1, CYREN, DAB2, DAD1, DAO, DAPK1, DARS1, DARS2, DAZ4, DAZAP1,
DBF4, DBI, DBN1, DCAF17, DCHS2, DCPS, DCTD, DCTN5, DCTPP1, DDA1, DDIT3, DDIT4, DDX10, DDX11, DDX18, DDX19A, DDX21, DDX23, DDX24, DDX27, DDX39A, DDX39B, DDX3X, DDX41, DDX42,
DDX46, DDX47, DDX5, DDX50, DDX54, DDX56, DEF6, DEF8, DEGS1, DENND5A, DENR, DEPDC1, DERL1, DESI2, DFFA, DGKZ, DGUOK, DHCR24, DHCR7, DHODH, DHRS2, DHX15, DHX16, DHX9, DIAPH1,
DIAPH3, DICER1, DIPK1A, DKC1, DLAT, DLEU2, DLEU2L, DLK1, DLX2, DMD, DNAAF5, DNAH3, DNAJA1, DNAJA2, DNAJA3, DNAJB14, DNAJB6, DNAJB9, DNAJC1, DNAJC10, DNAJC12, DNAJC2, DNALI1, DND1, DNM1L,
DNMT3B, DNTTIP2, DOHH, DPAGT1, DPH2, DPH5, DPM1, DPY19L1, DR1, DSG2, DTYMK, DUS1L, DUSP11, DUSP12, DUSP5, DUSP9, DYRK2, DZANK1, E2F5, EBAG9, EBNA1BP2, EBP, ECD, ECM1, ECPAS,
EDC4, EDEM1, EDF1, EED, EFHD1, EFHD2, EGFL7, EGLN3, EGR1, EGR3, EHBP1, EHD2, EHD4, EIF1AX, EIF2AK3, EIF2B1, EIF2B2, EIF2B3, EIF2B5, EIF2S1, EIF2S2, EIF3B, EIF3CL, EIF3I, EIF3J,
EIF3M, EIF4A1, EIF4A3, EIF4E, EIF4EBP1, EIF4G1, EIF4G2, EIF4G3, EIF4H, EIF5A, EIF5B, EIF6, ELAVL1, ELF1, ELK1, ELK3, ELOA, ELOC, ELOVL5, ELOVL6, EMC7, EMC8, EMC9, EMG1, EML4,
EMP3, ENAH, ENC1, ENO1, ENOPH1, ENTPD4, ENTR1, ENTREP3, ENY2, EPAS1, EPB41L2, EPHB6, EPS15, EPS15L1, EPS8L1, ERAL1, ERCC6L, ERF, ERH, ERI3, ERLIN2, ERO1A, ESF1, ESR1, ESYT1,
ETF1, ETNK1, ETS2, ETV1, ETV4, ETV5, EVA1B, EVL, EXOSC2, EXOSC4, EXOSC5, EXOSC7, EXOSC8, EZH2, F12, F2R, FABP5, FADS1, FAH, FAM124B, FAM13A, FAM162A, FAM168B, FAM171A1, FAM216A,
FAM3C, FAM86B1, FAM86C1P, FAR2, FARSA, FASN, FASTKD3, FASTKD4, FBL, FBXL14, FBXO22, FBXO46, FCGBP, FCGR2A, FCGR2C, FCHO1, FDFT1, FDPS, FDX1, FDXR, FEM1C, FERMT2, FGF13, FGF2, FGF5,
FGFR4, FH, FHL1, FHOD1, FJX1, FKBP14, FKBP1A, FKBP4, FKBP5, FLAD1, FLNA, FLNB, FLOT1, FMNL1, FN1, FNBP1, FNDC3A, FNDC3B, FNTA, FOS, FOSL1, FOXA1, FOXA2, FOXI1, FOXK2,
FOXL2, FTL, FTSJ1, FTSJ3, FUBP1, FUS, FUT4, FXR1, FXR2, G3BP1, G3BP2, G6PC3, G6PD, GAB2, GABBR2, GABRE, GAD1, GADD45A, GADD45B, GADD45GIP1, GAGE1, GAL, GALE, GALNT1, GAN,
GARS1, GART, GATA2, GBE1, GBX2, GCDH, GCH1, GCLM, GCSHP5, GDF15, GEMIN2, GEMIN4, GEMIN6, GFPT1, GFUS, GGA1, GGCT, GGPS1, GK, GK3, GLA, GLO1, GLOD4, GLRX2, GLRX3,
GLS, GLUD1, GLUD2, GLUL, GMFB, GMFG, GMIP, GMPPA, GNAI3, GNAS, GNB1, GNB1L, GNE, GNG12, GNL2, GNL3, GNL3L, GOLT1B, GORASP2, GOT1, GOT2, GPC5, GPD2, GPI, GPN3,
GPR183, GPR63, GPR78, GPR87, GPSM2, GPSM3, GRAMD4, GRAP2, GRB10, GRB2, GRK2, GRK6, GRPEL1, GRSF1, GSPT1, GSPT2, GSR, GSS, GSTO1, GTF2A2, GTF2E1, GTF2E2, GTF2H1, GTF2H2B, GTF2H2C_2,
GTF2H4, GTF3A, GTPBP3, GTPBP4, GTSE1, GUCY1B1, GUF1, H2AX, H2AZ1, H2BC11, H2BC12L, H3-3B, H4C3, HAB1, HACL2, HARS1, HAT1, HAUS7, HAX1, HBP1, HBS1L, HCCS, HDAC7, HDGFL3, HDHD5,
HEATR1, HEATR3, HERC5, HERPUD1, HES1, HEY1, HFE, HGH1, HIBCH, HIGD1A, HJURP, HK2, HLA-DQA1, HLA-E, HMBOX1, HMG20B, HMGB1, HMGB3P1, HMGCR, HMGCS1, HMGN4, HMGN5, HMMR, HMOX2, HNRNPA0,
HNRNPA2B1, HNRNPA3, HNRNPAB, HNRNPC, HNRNPD, HNRNPDL, HNRNPH3, HNRNPK, HNRNPL, HNRNPM, HNRNPR, HNRNPU, HNRNPUL1, HOMER1, HOXB2, HPS5, HSBP1, HSD17B10, HSD17B12, HSD17B7, HSP90AA1, HSP90AB1, HSP90B1, HSPA13, HSPA14,
HSPA1A, HSPA4, HSPA4L, HSPA5, HSPA6, HSPA8, HSPA9, HSPBP1, HSPD1, HSPE1, HSPH1, HYOU1, HYPK, IARS1, IARS2, IBTK, ICAM1, ICE1, ID1, ID3, IDE, IDH1, IDH3A, IDH3B, IDI1,
IER2, IER3, IER5, IFITM1, IFITM2, IFITM3, IFNAR2, IFRD1, IFT56, IFT57, IFT88, IGF1, IGFBP4, IGKV1D-8, IKBKG, IKZF3, IL10RA, IL16, IL1R1, IL23A, IL2RG, IL4R, ILF2, ILKAP, IMP4,
IMPA1, IMPDH1, ING1, INHBC, INHBE, INPP1, INSIG1, INSIG2, INTS13, INTS9, IPO4, IPO7, IPO8, IPPK, IQCK, IQGAP1, IRAK1, IRF3, ISG20L2, ISOC2, ITGA5, ITGAE, ITGB1, ITGB5, ITM2A,
ITPA, ITPR1, IVNS1ABP, JAG2, JAK1, JMJD6, JPT1, JUN, JUND, KARS1, KATNB1, KBTBD2, KCNA5, KCNG1, KCNIP1, KCNJ8, KCNK1, KCNK5, KCTD15, KCTD20, KCTD5, KDELR2, KDM6B, KIAA0485, KIAA0586,
KIAA0930, KIF11, KIF14, KIF18B, KIF1C, KIF20A, KIF22, KIF23, KIF2A, KIF2C, KIF3A, KIF5B, KIFC3, KLF6, KLHDC10, KLHDC4, KLHL7, KNOP1, KPNA1, KPNA2, KPNB1, KREMEN2, KRR1, KRT10, KRT18,
KRT6B, KRT8, KYAT3, LAMP5, LAPTM4B, LAPTM5, LARP4B, LARS2, LAS1L, LBR, LCK, LCP1, LCP2, LDHA, LDHB, LDLR, LEF1, LEPR, LEPROTL1, LGALS1, LGALS8, LHX6, LIFR, LIG3, LIMA1,
LINS1, LITAF, LMAN1, LMBR1L, LMNB1, LOC100271836, LOC100287515, LOC145678, LOC150776, LOC283683, LOC595101, LOC653513, LOC728026, LOC729020, LONP1, LPCAT4, LPIN1, LPL, LRFN4, LRP12, LRP8, LRRC3, LRRC41, LRRC47, LRRC59,
LRRC61, LRRC8B, LRRC8D, LRRFIP1, LRRN3, LSG1, LSM12, LSM4, LSM5, LSM7, LSR, LTN1, LY6E, LYN, LYPLA1, LYRM4, LYZ, LZTFL1, MAB21L2, MACF1, MACROH2A1, MAD2L1, MAFF, MAGEB2, MAGED1,
MAGOH, MAGOHB, MAIP1, MAK16, MANF, MAOB, MAP1B, MAP1LC3B, MAP1S, MAP2K1, MAP3K7, MAP7, MAP7D1, MAP7D3, MAPK11, MAPK6, MAPKAPK3, MAPKAPK5, MAPRE1, MARCHF1, MARCKS, MARS1, MAST4, MATK, MAX,
MAZ, MBD2, MBNL1, MBNL2, MCAM, MCAT, MCCC2, MCFD2, MCL1, MCM10, MCMBP, MCTS1, MCUR1, MDH2, MDN1, ME1, MECOM, MECR, MED1, MED27, MEF2C, MELK, METAP2, METRN, METTL1,
METTL17, METTL2B, MEX3C, MFGE8, MFSD12, MGAT2, MGAT5, MGST2, MICA, MICALL1, MIF, MINPP1, MIPEP, MIR1244-2, MIR21, MIS18A, MKI67, MKKS, MLF2, MLLT11, MLXIP, MMD, MMP12, MNS1, MOAP1,
MOB1A, MORC2, MORF4L2, MPHOSPH10, MPHOSPH6, MPZL1, MRGBP, MROH7, MRPL11, MRPL12, MRPL13, MRPL15, MRPL16, MRPL17, MRPL18, MRPL19, MRPL2, MRPL20, MRPL23, MRPL24, MRPL3, MRPL39, MRPL4, MRPL42, MRPL49,
MRPL58, MRPS12, MRPS18B, MRPS2, MRPS22, MRPS27, MRPS28, MRPS30, MRPS35, MRPS7, MRTO4, MSMO1, MSN, MSRB1, MSTO2P, MTCH2, MTCL2, MTDH, MTF2, MTHFD1, MTHFD2, MTIF2, MTMR2, MTMR6, MTO1,
MTREX, MTRR, MTX1, MTX2, MUC1, MUC3A, MVK, MYB, MYBBP1A, MYC, MYCBP, MYCL, MYDGF, MYL12A, MYL12B, NAA15, NAA35, NAB1, NAB2, NACC2, NAE1, NAMPT, NAPG, NARS1, NARS2,
NAT10, NBPF10, NCAM1, NCAPD2, NCAPG, NCAPG2, NCAPH, NCBP1, NCDN, NCK1, NCOA3, NDC1, NDFIP1, NDRG4, NDUFA7, NDUFAB1, NDUFAF1, NDUFAF3, NDUFAF4, NDUFB2, NDUFC2, NDUFS1, NDUFS6, NEFH, NEK2,
NEK4, NEMP1, NES, NET1, NF1, NFATC1, NFATC3, NFE2L2, NFIL3, NFKB2, NFKBIA, NGDN, NGLY1, NGRN, NHERF1, NHP2, NIBAN1, NIP7, NIPA2, NIPBL, NKRF, NLE1, NMBR, NME1, NME5,
NME7, NMT1, NMT2, NMU, NOAZFP, NOC2L, NOC3L, NOC4L, NOL11, NOL12, NOL6, NOL7, NOL8, NOLC1, NOMO3, NOP10, NOP16, NOP2, NOP56, NOS3, NOTCH1, NOTCH2NLA, NPC1, NPIPB15, NPIPB3,
NPIPB5, NPM1, NPM3, NQO1, NQO2, NR2F2, NR2F6, NR5A2, NRGN, NRIP1, NSA2, NSDHL, NSMAF, NSMCE4A, NSUN3, NSUN5, NSUN5P1, NSUN5P2, NT5DC3, NTAQ1, NTRK1, NTS, NUCB1, NUCLEOLIN, NUDC,
NUDT15, NUDT21, NUDT3, NUDT6, NUFIP1, NUMB, NUP107, NUP153, NUP155, NUP160, NUP188, NUP205, NUP58, NUP62, NUP62CL, NUP88, NUP93, NUP98, NUS1, NUS1P3, NUTF2, NXT1, ODC1, ODF2, ODR4,
OGFOD1, OGFOD3, OPA1, OPHN1, OPLAH, ORC2, ORC3, ORC5, OSBPL10, OSBPL3, OSER1, OTC, OTUD4, OXCT1, OXSR1, P2RX1, P2RX5, P4HA1, PA2G4, PA2G4P4, PAICS, PAK1IP1, PAK2, PAK5, PALLD,
PALS2, PANK3, PANX1, PAPOLA, PARD6B, PARG, PARK7, PARL, PARP1, PBK, PCGF2, PCK2, PCYT2, PDCD11, PDCD5, PDCL3P4, PDE2A, PDE4DIP, PDGFA, PDGFD, PDHA1, PDHB, PDHX, PDIA4, PDIA5,
PDIA6, PDLIM5, PDSS1, PEA15, PECAM1, PEG3, PELI1, PELI2, PELO, PEMT, PER3, PES1, PEX26, PEX3, PFAS, PFDN2, PFDN6, PFN1, PGAM1, PGD, PGK1, PGPEP1, PGRMC1, PHACTR1, PHACTR2,
PHB1, PHF24, PHGDH, PHLDA1, PHLDA2, PHTF1, PHTF2, PI4K2A, PIBF1, PIGA, PIH1D1, PIK3CB, PIK3CG, PIKFYVE, PIM1, PIM2, PIMREG, PIP5K1A, PITPNB, PITPNC1, PKM, PLAU, PLCL1, PLEKHB2, PLEKHF1,
PLEKHO2, PLIN2, PLK1, PLK3, PLP2, PLPP2, PLPPR3, PLTP, PLXNA1, PLXNC1, PMAIP1, PMM2, PMP22, PMPCA, PMS1, PMS2P1, PMS2P3, PMS2P5, PMS2P6, PNKP, PNMA8A, PNN, PNO1, PNP, POFUT1,
POGK, POLD2, POLG2, POLR1C, POLR1E, POLR1G, POLR2B, POLR2D, POLR2E, POLR2F, POLR2H, POLR2K, POLR3B, POLR3D, POLR3E, POLR3G, POLR3K, POLRMT, POM121C, POMGNT1, POMP, POP1, POP5, POP7, POPDC3,
POR, POTEKP, PPA1, PPAN, PPAT, PPIB, PPID, PPIF, PPIH, PPM1B, PPM1E, PPM1G, PPP1R11, PPP1R14B, PPP1R1A, PPP1R26, PPP2CA, PPP2CB, PPP2R2A, PPP2R5A, PPP4R1, PPP4R3B, PPP5C, PPP6R1, PPRC1,
PRAMEF2, PRC1, PRDM4, PRDX1, PRDX3, PRDX4, PRDX6, PREP, PRF1, PRICKLE3, PRKAR1A, PRKCA, PRKCB, PRKCI, PRKCQ, PRKD3, PRKDC, PRKRA, PRMT1, PRMT3, PRMT5, PRNP, PRO2958, PRP4K, PRPF19,
PRPF3, PRPF31, PRPF38B, PRPF4, PRPF40A, PRPS1, PRPS2, PRR13, PRR16, PRR3, PRR7, PRRC2A, PRRC2C, PRRG1, PRSS21, PSAT1, PSENEN, PSMA1, PSMA3, PSMA4, PSMA5, PSMA6, PSMB2, PSMB3, PSMB6,
PSMC3, PSMC3IP, PSMC4, PSMC5, PSMD1, PSMD11, PSMD12, PSMD13, PSMD14, PSMD3, PSMD7, PSMD8, PSME2, PSME3, PSME4, PSPH, PSRC1, PTBP1, PTBP3, PTCD3, PTDSS1, PTGDR2, PTGER3, PTGES2, PTGES3,
PTHLH, PTMA, PTP4A1, PTP4A2, PTP4A3, PTPN1, PTPN11, PTPN7, PTS, PTTG1, PTTG1IP, PTTG3P, PUF60, PUM3, PUS1, PUS7, PUS7L, PVR, PWP1, PWP2, PXN, PYCARD, PYCR1, PYGL, QKI,
QRSL1, QSOX1, QTRT2, R3HDM1, R3HDM4, RAB11A, RAB11FIP1, RAB27A, RAB28, RAB2A, RAB31, RAB3GAP1, RAB5A, RAB5IF, RAB6A, RAB6C, RAB7A, RAB8B, RABEPK, RABGGTB, RAC1, RAC2, RAD23A, RAD51C, RAD52,
RAE1, RAI14, RALB, RAN, RANBP1, RANBP2, RANBP9, RANGAP1, RAP1B, RAP2B, RAP2C, RARS1, RASA3, RASGRP2, RASSF1, RBM14, RBM25, RBM28, RBM3, RBM47, RBM6, RBMX, RBX1, RCC1, RCHY1,
RCN1, RCN2, RCOR1, RDH11, REEP4, RER1, RETSAT, REXO2, REXO4, RFC3, RFWD3, RFX5, RHEB, RHOB, RHOC, RHOG, RHOH, RHOQ, RIDA, RIF1, RIOK2, RIOX1, RIOX2, RIPK2, RMC1,
RMND5A, RNASEH1, RNASEH2B, RNF126, RNF24, RNF41, RNF44, RNMT, RNPEP, RNPS1, RPA3, RPAP1, RPAP3, RPE, RPF1, RPIA, RPL10, RPL39L, RPN1, RPP38, RPP40, RPS10P7, RPS26, RPS6KA3, RPS6KA5,
RPUSD2, RRAGA, RRAS, RRAS2, RRBP1, RRM2, RRN3, RRN3P1, RRP12, RRP1B, RRP7A, RRP7BP, RRP9, RRS1, RSBN1, RSL1D1, RSL24D1, RSRC1, RTL10, RTN2, RTRAF, RUFY3, RUNX1, RUNX3, RUVBL1,
RUVBL2, RXYLT1, RYBP, S100A11, SACM1L, SACS, SAE1, SAFB, SALL2, SAMSN1, SAP18, SAP30, SAR1A, SAR1B, SARAF, SARS1, SART3, SAV1, SC5D, SCAF8, SCAMP1, SCAMP3, SCARB1, SCD, SCG3,
SCLY, SDAD1, SDC1, SDC2, SDF2L1, SDF4, SDHB, SEC13, SEC23A, SEC23B, SEC23IP, SEC24D, SEC61G, SEH1L, SEL1L3, SELENOF, SELENOT, SEMA4F, SENP3, SENP5, SEPHS1, SEPTIN11, SEPTIN9, SERBP1, SERP1,
SERPINB1, SERPINB6, SERPINB9, SERPINE1, SERPINH1, SET, SETD3, SETD4, SETD5, SETP4, SETX, SF1, SF3A3, SF3B5, SFPQ, SFXN1, SGK1, SGPL1, SGPP1, SGSH, SH2B3, SH2D1A, SH2D2A, SH2D3A, SH3BP2,
SH3BP5, SHH, SHMT2, SHQ1, SIGMAR1, SINHCAF, SKIC8, SKP1, SKP2, SLC12A2, SLC12A4, SLC16A1, SLC16A3, SLC17A7, SLC19A1, SLC19A2, SLC1A4, SLC1A5, SLC20A1, SLC22A7, SLC25A13, SLC25A15, SLC25A22, SLC25A32, SLC25A36,
SLC25A44, SLC26A2, SLC27A5, SLC28A1, SLC29A2, SLC2A14, SLC30A5, SLC30A6, SLC31A1, SLC34A1, SLC35B1, SLC35F2, SLC35G2, SLC38A1, SLC38A2, SLC39A14, SLC39A4, SLC43A3, SLC4A1AP, SLC4A7, SLC52A2, SLC5A6, SLC6A6, SLC75A1, SLC7A1,
SLC7A11, SLC7A5, SLC7A6, SLCO4A1, SLCO4C1, SLIRP, SMAD3, SMAGP, SMARCA1, SMARCA4, SMC1A, SMC4, SMCHD1, SMCO4, SMG7-AS1, SMN2, SMOX, SMPD2, SMU1, SMURF1, SMURF2, SMYD2, SMYD3, SMYD5, SNAPC1,
SNAPC3, SNAPC5, SNCA, SNHG17, SNRNP40, SNRPA, SNRPA1, SNRPB, SNRPC, SNRPD1, SNRPD2, SNRPD3, SNRPE, SNRPF, SNRPG, SNU13, SNX1, SNX17, SOCS1, SOCS2, SOCS3, SOHLH2, SON, SORBS1, SORBS3,
SORT1, SOSTDC1, SOX5, SPAG9, SPATA2, SPATA6, SPATS2L, SPC25, SPCS1, SPCS3, SPDL1, SPEN, SPI1, SPICE1, SPN, SPOUT1, SPRED2, SPRY2, SPRY4, SPTAN1, SPTBN1, SPTBN2, SPTSSA, SQSTM1, SRBD1,
SRGN, SRM, SRP54, SRP72, SRPK1, SRPRA, SRPRB, SRRM1, SRSF1, SRSF10, SRSF2, SRSF3, SRSF6, SRSF7, SRSF9, SSB, SSBP1, SSBP2, SSR1, SSR3, SSRP1, ST6GAL1, ST7, STAR, STARD7,
STARD8, STAT3, STAT5A, STAU2, STC2, STEEP1, STIL, STIP1, STK26, STOM, STOML2, STRA13, STRAP, STX6, SUB1, SUCLA2, SUPV3L1, SUV39H2, SWAP70, SYNCRIP, SYNGR3, SYNJ2, SYS1-DBNDD2, SYT11, SZRD1,
TACC3, TAF15, TAF1A, TAF1D, TAF4B, TAF5, TAF9, TAGLN2, TAOK3, TAP2, TAPBPL, TARDBP, TARS1, TARS2, TASOR2, TAX1BP1, TBC1D8, TBCE, TBL1X, TBL1XR1, TBL3, TBPL1, TBX1, TBXA2R, TBXT,
TCERG1, TCF7, TCF7L2, TCOF1, TCP1, TCP11L1, TDG, TDP1, TEAD3, TELO2, TENT4A, TERF1, TES, TEX261, TEX30, TFAM, TFB1M, TFB2M, TFCP2, TFE3, TFPI, TGDS, TGFB1, TGFBR1, TGFBR3,
TGIF1, TGIF2, TGS1, THAP4, THAP9-AS1, THOC2, THUMPD1, TIGAR, TIMCC, TIMM10, TIMM10B, TIMM13, TIMM17A, TIMM23, TIMM44, TIMM8A, TIMM8B, TIMP1, TIPARP, TIPRL, TLE2, TM4SF1, TM6SF1, TMA16, TMBIM6,
TMED10, TMED2, TMED5, TMED7, TMED9, TMEFF1, TMEM109, TMEM135, TMEM147, TMEM156, TMEM158, TMEM160, TMEM161A, TMEM177, TMEM185B, TMEM208, TMEM214, TMEM231, TMEM243, TMEM248, TMEM259, TMEM33, TMEM41B, TMEM97, TMPO,
TMSB10, TMSB4XP8, TMSB4Y, TMX1, TMX2, TMX4, TNFAIP8, TNFRSF10B, TNFRSF12A, TNFRSF1A, TNFRSF21, TNFRSF8, TNFSF9, TNIK, TNIP1, TNPO1, TOB1, TOMM22, TOMM34, TOMM40, TOMM6, TOMM70, TOP2A, TOP2B, TOR1A,
TOR1B, TP53BP1, TPD52L1, TPD52L2, TPI1, TPM4, TPMT, TPP2, TPST2, TPX2, TRA2B, TRAF3, TRAF4, TRAF5, TRAK1, TRAM1, TRAP1, TRAPPC10, TRAPPC4, TRDN, TRIAP1, TRIB1, TRIB3, TRIM27, TRIM38,
TRIM6-TRIM34, TRIP13, TRIT1, TRMT1, TRMT11, TRMT61B, TRPV2, TRRAP, TSC22D2, TSEN2, TSFM, TSLIG3A, TSN, TSNAX, TSPAN3, TSPAN4, TSR1, TTC27, TTC4, TTPA, TUBA1B, TUBB, TUBB2B, TUBB3, TUBB4B,
TUBGCP5, TUFM, TULP2, TULP3, TUSC2, TUSC3, TWNK, TXN, TXNDC5, TXNRD1, TYROBP, U2AF1, U2AF2, U80761, U88968, UAP1, UBA6, UBC, UBE2A, UBE2B, UBE2D1, UBE2D2, UBE2E1, UBE2G2, UBE2I,
UBE2L3, UBE2N, UBE2NL, UBE2S, UBE3A, UBE3B, UBXN4, UCHL3, UCHL5, UCK2, UGDH, UMPS, UPF3B, UQCRFS1, URB1, URB2, URI1, USE1, USP1, USP10, USP11, USP39, USP5, UTP11, UTP14A,
UTP18, UTP20, UTP25, UTP3, UTP6, VAMP4, VAMP8, VAPA, VARS1, VASP, VAV1, VCL, VDAC1, VDAC2, VDR, VEGFA, VEZT, VIM, W26593, W87688, WARS1, WASF1, WASHC4, WBP11, WDCP,
WDR1, WDR12, WDR18, WDR26, WDR3, WDR4, WDR43, WDR45, WDR45B, WDR46, WDR55, WDR73, WDR74, WDR77, WEE1, WRAP53, WSB1, WT1, WTAP, XBP1, XPOT, XRCC5, XRCC6, YAF2, YARS1,
YARS2, YBX3, YES1, YIF1A, YKT6, YRDC, YTHDF2, YWHAB, YWHAE, YWHAZ, YY1, ZBED4, ZBTB10, ZBTB11, ZC3H15, ZDHHC13, ZEB1, ZFAND5, ZFP69B, ZMPSTE24, ZMYM1, ZMYND8, ZNF146, ZNF175, ZNF195,
ZNF202, ZNF217, ZNF239, ZNF257, ZNF267, ZNF281, ZNF432, ZNF451, ZNF473, ZNF536, ZNF576, ZNF589, ZNF593, ZNF614, ZNF706, ZNF713, ZNF770, ZNG1F, ZNHIT6, ZNRD2, ZPR1, ZPR1P1, ZSCAN9, ZW10, ZWILCH,
ZYX

Study: GDS3049
